Organism: Homo sapiens
Source: Enrichr library L1000 Kinase and GPCR Perturbations
Set type: genes differentially expressed after knockdown, knockout, mutation or overexpression of the named gene
Resource: https://clue.io/

Up-regulated or higher (300):
SLC25A3, SCLY, PSD3, NFS1, SELE, CHIA, NUDT7, OR3A3, PNISR, TPT1, INTS14, SYCP1, PURA, PAX2, ARB2A, PIK3R3, RWDD1, GPATCH8, PRG4, INSL3, INTS3, DDX49, DFFA, KDSR, RPS26,
PRPF38B, BCL2L13, HSD17B1, DNAH17, GJB4, KCNQ3, HEMK1, KRTAP2-4, NR2F6, COQ8A, CSK, CHRDL1, DIP2C, TLX3, PRY, SPATA20, ACTR3B, HGF, ABHD14A, ZBED1, RPIA, TBC1D29P, EPRS1, OTUD4, PPFIA1,
DRD3, RPLP1, FASN, MTMR8, TLR2, RACK1, GJA9, CEP290, PPA1, SSR3, SMPD3, MAPKBP1, UNC5B, SPHK2, DHX58, EDA, PRDX4, DESI1, INSL6, CFAP46, RPL35A, KDM5A, HKDC1, FAM30A, APOC3,
SPART, CC2D2B, FNDC11, PRR4, PABPC1, SUGP1, CCDC57, FOXO3, DOP1A, PIK3C2G, OR1D2, LCMT2, TSC22D3, WWP2, LAP3, PARK7, NOLC1, SMIM8, ARHGEF2, NUP210, EPAS1, YY2, DGKE, NPY5R, CALR,
TM4SF20, PLA2G7, GPR37, WDR59, SLC22A14, CD34, INTS13, TNC, STOML2, ACACA, IFNA10, RPL7, RORB, LOC100130331, HSDL2, SAFB2, USP29, LIPF, TBC1D2B, MAP7, FAABTP, VAV3, MTA1, ADAM12, BTBD7,
RCN2, SETBP1, SLC45A2, ST8SIA1, KXD1, EXO5, FUBP3, JHY, HTRA2, QSER1, USE1, IFNA21, RPL3, TCAF1, CXCL3, LRRC49, PHF20, CSNK1A1, CXCR1, TFDP3, JAK3, CCR2, OR2H1, SLTM, IFNA2,
OGFOD1, PLAC1, SQOR, OPRM1, EOLA2, CEP83, RPL6, CLUL1, CTNS, PLEKHM1, SEC63, ERP29, DUS2, PCDHA5, LY6G6E, RPL13, ALX4, MAP3K7, PLEKHJ1, EVI5, C22orf46P, MFN1, HMGCL, SPANXC, DAB2,
TRPM3, PPP4R2, ART1, NUP214, RFXANK, RAD52, QPCTL, CREB5, ALOX12P2, SLC28A2, ITGA2B, C22orf31, WASF3, MDN1, ESD, MFAP3L, GLCE, GLO1, LAT2, ATP6V1G1, CHST4, LRIT1, PAM, MED12, TGDS,
C11ORF48, ASH1L, NR1H2, ICAM3, CEP43, ISOC1, SAV1, SLCO1A2, DNAL4, CMKLR1, COMT, RPL24, MACO1, SNRNP25, ZMYM2, MSX1, LCP2, RDH11, RPL7A, FSHR, DEPTOR, TRAV8-3, SLC9A1, ATXN7L1, EPM2AIP1,
HFE, BEST1, IFNGR1, MSH4, DPPA4, SNRPA, GDF10, GJA8, CETN3, MRPL23, FGD1, TIMP4, CNTN5, CBLIF, SCAPER, MTRF1, UFL1, ELL, ACLY, CHAT, CHRM3, MTHFD2L, BCR, CPSF6, EVL,
SMAD5-AS1, CSNK1G3, DDR1-DT, ACAT2, EPB41L5, LTBP1, MPZL1, CEBPD, PDHX, TNFAIP6, ALAS1, PRKAA2, CASS4, COG4, EPS8L3, KIR2DS1, TAF10, SGCD, OR1E1, PCID2, ALX3, GCN1, OMG, OTUD7B, ATP12A,
SLC25A28, GPR173, FARP2, IDH3G, MCCC2, MCF2L-AS1, C5AR2, CPT2, ISG20L2, IFT54, SCAMP5, CIITA, NEU3, NCR2, GRTP1, FASTKD4, BPTF, C2CD2, PABPN1, MATR3, FLJ11292, PF4V1, PTPRM, SERPING1, RPLP0

Down-regulated or lower (300):
ABCB9, ACTN3, ACVR2A, ADAMTSL2, ADCY6, ADH6, ADRA1A, ADRB2, AGAP2, AGFG2, AIRE, ALKBH4, ALOX12, ANGPTL3, ANKRD26, AP4M1, AP4S1, APC2, APOE, APPBP2, AQP6, ARFIP1, ARHGEF26, ART4, ASIC4,
ASMT, ATF2, ATP6V1D, ATXN1, ATXN10, BAG5, BDH1, BLVRA, BUB1, C14ORF56, C1D, C2orf72, C9ORF38, CACNB3, CADM3, CAND2, CBS, CCDC121, CCDC198, CCDC28A, CCL17, CCNB1, CD2BP2, CDK11A, CDKL1,
CDX4, CEND1, CHRNA1, CLPP, CNN2, CNOT9, COL4A3, COPS8, CPLANE2, CTCF, CTNNAL1, CYFIP1, CYP3A43, CYP3A7, CYTH3, DAGLA, DAPK3, DCAF15, DDX23, DEPDC5, DLG3, DLK2, DNASE1, DPY19L1P1, E2F1,
EEF1G, EFNA2, ELAVL2, EPB41L4A-DT, ERBB3, ESM1, F13B, FAM110D, FBXO40, FCAR, FCN2, FGF23, FLJ21369, FLT1, FOSL1, FOXD2, FOXRED2, FSCN2, GABRA3, GALNT8, GFRA3, GGTLC2, GHSR, GID8, GP2,
GPATCH3, GPD2, GPER1, GPR25, GRIN2B, H1-1, H2AC16, H2AC4, H2AX, H2AZ2, H2BC17, HAND2, HCAR3, HIF1AN, HRC, HSD17B14, HSPG2, ICMT, IGH, IKBKB, IL15RA, IL2, IL4, IL5, INPP1,
INPP5J, IPPK, IQSEC3, ITGAE, KANK3, KBTBD4, KCMF1, KCNC4, KCNMB2, KCNQ4, KCTD15, KIFC3, KLHDC8A, KLK15, KRT32, KRT83, LBR, LIM2, LIMK1, LINC00588, LMNA, LOC100127886, LOC100129648, LOC100130741, LPA,
LTA, LUC7L, MAST2, MED17, MFAP3, MLLT11, MSH3, MSH6, MUM1, MYCNOS, NAGPA, NDUFC2, NELFB, NGDN, NIPAL3, NOL12, NOVA2, NPPC, NUCKS1, NUDT1, OBI1, OGFR, OPA3, OR3A2, OSBPL7,
PACS1, PBRM1, PCDHA2, PCDHB11, PCDHGB5, PCMT1, PCNX1, PDAP1, PDCD1, PDSS2, PFKFB4, PHAF1, PHEX, PIAS4, PIGC, PKNOX1, PLG, PLK4, PMCHL1, PNLIPRP1, POLR3F, POU6F1, PPFIBP2, PPM1B, PRIM2,
PRKCD, PRO2964, PRPF18, PSMC1, PSMC2, PSMD1, PXN, QRICH1, RFC2, RGS11, RNH1, RTP4, SARDH, SCAND2P, SCPEP1, SDS, SEC14L1, SEMA6B, SERPINA7, SETD1A, SGCA, SIGLEC8, SIKE1, SLC22A1, SLC25A12,
SLC2A6, SLC6A7, SLC8B1, SNF8, SNW1, SNX13, SORBS3, SPRED2, SS18L1, SULT4A1, SURF2, SYNC, TAGLN3, TARDBP, TAS2R13, TATDN2, TBC1D1, TBC1D2, TBC1D8, TBCCD1, TBX4, TCEAL2, TECTA, THRA, THSD7A,
TIMM8B, TLK2, TLX1, TM9SF4, TMEM109, TMEM121, TMF1, TNFRSF11A, TNFRSF4, TNR, TPM1, TPSD1, TRBV10-2, TRD, TRMT5, TSN, TSPAN9, TSSK1B, TTC21B, TTYH1, UBE3B, UBR2, UBR4, UPP1, USP7,
VDAC3, VEGFD, VENTX, VENTXP1, VN1R1, WDCP, WDR62, WNT1, YIF1B, YTHDC2, YY1AP1, ZFP2, ZFP37, ZFR2, ZKSCAN1, ZNF12, ZNF174, ZNF331, ZNF556, ZNF639, ZNF675, ZNF771, ZNF804A, ZNHIT6, ZRSR2

Gene set: RPS6KB2 knockdown 96h MCF7
